Gene set: CPC009 PC3 24H-BRD-K63239300-10.0
Species: Homo sapiens
Database: Enrichr library LINCS L1000 Chem Pert
Set type: genes differentially expressed after treatment with a drug or compound
Resource: https://clue.io/

Up-regulated or higher (36):
AP1M2, APBA1, ARIH1, BMP10, CDK10, CEP68, CLU, CYP51A1, DMWD, DYNC1LI2, ECEL1, ENSA, EPOR, FASTKD5, GRM5, HFE, IL13RA1, INF2, ING1, INTS9, KRT4, MIA2, NCR1, NEU2, OR10J1,
PAX8, POLR2I, PPFIBP2, PPIA, PTPN21, RAB11FIP2, RPAIN, SLC14A2, TGFB2, YWHAE, ZNF512B

Down-regulated or lower (23):
- AAK1 (AP2 associated kinase 1)
- ABHD2 (abhydrolase domain containing 2, acylglycerol lipase)
- ACSBG1 (acyl-CoA synthetase bubblegum family member 1)
- ADRA1A (adrenoceptor alpha 1A)
- AK2 (adenylate kinase 2)
- AKR7A3 (aldo-keto reductase family 7 member A3)
- AP3S2 (adaptor related protein complex 3 subunit sigma 2)
- APEH (acylaminoacyl-peptide hydrolase)
- ATXN7L1 (ataxin 7 like 1)
- BDH2 (3-hydroxybutyrate dehydrogenase 2)
- BMP2K (BMP2 inducible kinase)
- CSN1S1 (casein alpha s1)
- DHRS2 (dehydrogenase/reductase 2)
- DKC1 (dyskerin pseudouridine synthase 1)
- DNTTIP2 (deoxynucleotidyltransferase terminal interacting protein 2)
- EIF4B (eukaryotic translation initiation factor 4B)
- FERMT2 (FERM domain containing kindlin 2)
- FUBP1 (far upstream element binding protein 1)
- GNPDA1 (glucosamine-6-phosphate deaminase 1)
- HEY1 (hes related family bHLH transcription factor with YRPW motif 1)
- IL16 (interleukin 16)
- IL17RC (interleukin 17 receptor C)
- STX1A (syntaxin 1A)
